# AC-91-TS36_10uM

Organism: Homo sapiens
Source: Harmonizome dataset NIBR DRUG-seq U2OS MoA Box Gene Expression Profiles
Set type: drug perturbation
Association: gene-drug perturbation associations by differential expression of gene following drug perturbation
Measurement: gene expression by RNA-seq

Dose=10uM (Novartis)

Increased expression (5):
RPL35, RPL31, TRMT112, PPDPF, TUBB

Decreased expression (1):
- CYB5R1 (cytochrome b5 reductase 1)
